Organism: Homo sapiens
Source: Harmonizome dataset Tahoe Therapeutics Tahoe 100M Perturbation Atlas
Set type: drug perturbation
Association: gene-drug perturbation associations by differential expression of gene following drug perturbation
Measurement: gene expression by RNA-seq

Increased expression (100):
- FN1 (fibronectin 1)
- ELL2 (elongation factor for RNA polymerase II 2)
- PDE3A (phosphodiesterase 3A)
- RASSF8 (Ras association domain family member 8)
- PM20D1 (peptidase M20 domain containing 1)
- PDE4D (phosphodiesterase 4D)
- CD55 (CD55 molecule (Cromer blood group))
- FNDC3B (fibronectin type III domain containing 3B)
- SPAG9 (sperm associated antigen 9)
- FNDC3A (fibronectin type III domain containing 3A)
- UBC (ubiquitin C)
- PDLIM5 (PDZ and LIM domain 5)
- CRIM1 (cysteine rich transmembrane BMP regulator 1)
- FMNL2 (formin like 2)
- EPB41L3 (erythrocyte membrane protein band 4.1 like 3)
- STC1 (stanniocalcin 1)
- TFPI (tissue factor pathway inhibitor)
- ESYT2 (extended synaptotagmin 2)
- KMT2E (lysine methyltransferase 2E (inactive))
- ERRFI1 (ERBB receptor feedback inhibitor 1)
- TBC1D8 (TBC1 domain family member 8)
- CDH13 (cadherin 13)
- ZEB2 (zinc finger E-box binding homeobox 2)
- DST (dystonin)
- KDM6A (lysine demethylase 6A)
- DCBLD2 (discoidin, CUB and LCCL domain containing 2)
- SMOC1 (SPARC related modular calcium binding 1)
- ATP13A3 (ATPase 13A3)
- UBA6 (ubiquitin like modifier activating enzyme 6)
- SRGAP1 (SLIT-ROBO Rho GTPase activating protein 1)
- FAM13A (family with sequence similarity 13 member A)
- SEMA3A (semaphorin 3A)
- IGFBP3 (insulin like growth factor binding protein 3)
- MAP4K4 (mitogen-activated protein kinase kinase kinase kinase 4)
- BIRC6 (baculoviral IAP repeat containing 6)
- COPA (coat protein complex I subunit alpha)
- KMT2C (lysine methyltransferase 2C)
- PTPN12 (protein tyrosine phosphatase non-receptor type 12)
- RNF145 (ring finger protein 145)
- OGA (O-GlcNAcase)
- AGAP1 (ArfGAP with GTPase domain, ankyrin repeat and PH domain 1)
- CD109 (CD109 molecule)
- PUM2 (pumilio RNA binding family member 2)
- DGKD (diacylglycerol kinase delta)
- TRIO (trio Rho guanine nucleotide exchange factor)
- PCBP3 (poly(rC) binding protein 3)
- HELZ (helicase with zinc finger)
- DNER (delta/notch like EGF repeat containing)
- COL4A6 (collagen type IV alpha 6 chain)
- ITPRID2 (ITPR interacting domain containing 2)
- CDC73 (cell division cycle 73)
- AUTS2 (activator of transcription and developmental regulator AUTS2)
- MCL1 (MCL1 apoptosis regulator, BCL2 family member)
- NFAT5 (nuclear factor of activated T cells 5)
- GRB10 (growth factor receptor bound protein 10)
- CHD1 (chromodomain helicase DNA binding protein 1)
- PTEN (phosphatase and tensin homolog)
- PITPNC1 (phosphatidylinositol transfer protein cytoplasmic 1)
- RBPJ (recombination signal binding protein for immunoglobulin kappa J region)
- GOLGA4 (golgin A4)
- SLC44A1 (solute carrier family 44 member 1)
- RLIM (ring finger protein, LIM domain interacting)
- HERC4 (HECT and RLD domain containing E3 ubiquitin protein ligase 4)
- SRPK2 (SRSF protein kinase 2)
- USP34 (ubiquitin specific peptidase 34)
- CANX (calnexin)
- NBAS (NBAS subunit of NRZ tethering complex)
- P3H2 (prolyl 3-hydroxylase 2)
- WAC (WW domain containing adaptor with coiled-coil)
- EFNA5 (ephrin A5)
- NEK7 (NIMA related kinase 7)
- CHL1 (cell adhesion molecule L1 like)
- SAMD4A (sterile alpha motif domain containing 4A)
- TENT5A (terminal nucleotidyltransferase 5A)
- AKAP13 (A-kinase anchoring protein 13)
- ATP2B1 (ATPase plasma membrane Ca2+ transporting 1)
- PSME4 (proteasome activator subunit 4)
- ADAMTS6 (ADAM metallopeptidase with thrombospondin type 1 motif 6)
- TPD52 (tumor protein D52)
- COL8A1 (collagen type VIII alpha 1 chain)
- AGFG1 (ArfGAP with FG repeats 1)
- HIF1A (hypoxia inducible factor 1 subunit alpha)
- SBF2 (SET binding factor 2)
- PLCB1 (phospholipase C beta 1)
- NHS (NHS actin remodeling regulator)
- TGFBR1 (transforming growth factor beta receptor 1)
- ERO1A (endoplasmic reticulum oxidoreductase 1 alpha)
- CNOT1 (CCR4-NOT transcription complex subunit 1)
- BZW1 (basic leucine zipper and W2 domains 1)
- MGAT5 (alpha-1,6-mannosylglycoprotein 6-beta-N-acetylglucosaminyltransferase)
- SLC16A6 (solute carrier family 16 member 6)
- PDIA6 (protein disulfide isomerase family A member 6)
- NGLY1 (N-glycanase 1)
- PPFIBP1 (PPFIB scaffold protein 1)
- GPRIN3 (GPRIN family member 3)
- USP9X (ubiquitin specific peptidase 9 X-linked)
- SPTBN1 (spectrin beta, non-erythrocytic 1)
- VCL (vinculin)
- NCKAP1 (NCK associated protein 1)
- SOD2 (superoxide dismutase 2)

Decreased expression (100):
- GAPDH (glyceraldehyde-3-phosphate dehydrogenase)
- TMSB10 (thymosin beta 10)
- RPLP1 (ribosomal protein lateral stalk subunit P1)
- FTL (ferritin light chain)
- VIM (vimentin)
- TPT1 (tumor protein, translationally-controlled 1)
- RPL35A (ribosomal protein L35a)
- RPS6 (ribosomal protein S6)
- CYP1B1 (cytochrome P450 family 1 subfamily B member 1)
- RPL12 (ribosomal protein L12)
- HSP90AA1 (heat shock protein 90 alpha family class A member 1)
- RPL23 (ribosomal protein L23)
- RPL26 (ribosomal protein L26)
- RPL31 (ribosomal protein L31)
- TXNRD1 (thioredoxin reductase 1)
- MT2A (metallothionein 2A)
- RPS24 (ribosomal protein S24)
- RPS19 (ribosomal protein S19)
- PTMA (prothymosin alpha)
- RPL37A (ribosomal protein L37a)
- RPS8 (ribosomal protein S8)
- RPS23 (ribosomal protein S23)
- RPL19 (ribosomal protein L19)
- RPLP0 (ribosomal protein lateral stalk subunit P0)
- RPL9 (ribosomal protein L9)
- EIF1 (eukaryotic translation initiation factor 1)
- RPLP2 (ribosomal protein lateral stalk subunit P2)
- ACTG1 (actin gamma 1)
- RPS12 (ribosomal protein S12)
- RPS4X (ribosomal protein S4 X-linked)
- RPS29 (ribosomal protein S29)
- RPL34 (ribosomal protein L34)
- RPL7A (ribosomal protein L7a)
- RPL36A (ribosomal protein L36a)
- HSP90B1 (heat shock protein 90 beta family member 1)
- ASPH (aspartate beta-hydroxylase)
- RPL11 (ribosomal protein L11)
- HSPD1 (heat shock protein family D (Hsp60) member 1)
- GRAMD1B (GRAM domain containing 1B)
- RPS21 (ribosomal protein S21)
- RPL36 (ribosomal protein L36)
- RPS3 (ribosomal protein S3)
- RPL38 (ribosomal protein L38)
- RPS16 (ribosomal protein S16)
- RPL37 (ribosomal protein L37)
- S100A10 (S100 calcium binding protein A10)
- RPS14 (ribosomal protein S14)
- RPL35 (ribosomal protein L35)
- EIF4A1 (eukaryotic translation initiation factor 4A1)
- RPS27 (ribosomal protein S27)
- SLC25A5 (solute carrier family 25 member 5)
- EEF2 (eukaryotic translation elongation factor 2)
- PRDX1 (peroxiredoxin 1)
- RACK1 (receptor for activated C kinase 1)
- NUCKS1 (nuclear casein kinase and cyclin dependent kinase substrate 1)
- RPL28 (ribosomal protein L28)
- RPS13 (ribosomal protein S13)
- RPS27A (ribosomal protein S27a)
- RPL32 (ribosomal protein L32)
- NAP1L1 (nucleosome assembly protein 1 like 1)
- RPL7 (ribosomal protein L7)
- RPS25 (ribosomal protein S25)
- RPL5 (ribosomal protein L5)
- RPL13A (ribosomal protein L13a)
- HNRNPH1 (heterogeneous nuclear ribonucleoprotein H1)
- LOC112694756 (uncharaterized LOC112694756)
- ATP5F1E (ATP synthase F1 subunit epsilon)
- RPL17-C18orf32 (RPL17-C18orf32 readthrough)
- RPL27 (ribosomal protein L27)
- PDE10A (phosphodiesterase 10A)
- RPS17 (ribosomal protein S17)
- B2M (beta-2-microglobulin)
- RPS28 (ribosomal protein S28)
- S100A6 (S100 calcium binding protein A6)
- RPS20 (ribosomal protein S20)
- SRGN (serglycin)
- KRT19 (keratin 19)
- AKR1C1 (aldo-keto reductase family 1 member C1)
- PABPC1 (poly(A) binding protein cytoplasmic 1)
- TFPI2 (tissue factor pathway inhibitor 2)
- RPL30 (ribosomal protein L30)
- RPS15 (ribosomal protein S15)
- RPS5 (ribosomal protein S5)
- POTEF (POTE ankyrin domain family member F)
- CALM1 (calmodulin 1)
- LDHA (lactate dehydrogenase A)
- RPS11 (ribosomal protein S11)
- RPS10 (ribosomal protein S10)
- HNRNPA2B1 (heterogeneous nuclear ribonucleoprotein A2/B1)
- GNAS (GNAS complex locus)
- VDAC1 (voltage dependent anion channel 1)
- RPL27A (ribosomal protein L27a)
- SLC25A3 (solute carrier family 25 member 3)
- LMNA (lamin A/C)
- TAF1D (TATA-box binding protein associated factor, RNA polymerase I subunit D)
- HLA-B (major histocompatibility complex, class I, B)
- RPL18 (ribosomal protein L18)
- RPL10A (ribosomal protein L10a)
- NAMPT (nicotinamide phosphoribosyltransferase)
- UQCRB (ubiquinol-cytochrome c reductase binding protein)

Set: Fulvestrant_NCI-H460
Fulvestrant perturbation in NCI-H460 cell line (Tahoe Therapeutics)
